LJP007 A375 24H-tivozanib-10
Homo sapiens, Enrichr library LINCS L1000 Chem Pert

Set type: genes differentially expressed after treatment with a drug or compound
Resource: https://clue.io/

Up-regulated or higher (122):
- A2M (alpha-2-macroglobulin)
- ABCA3 (ATP binding cassette subfamily A member 3)
- ABCC10 (ATP binding cassette subfamily C member 10)
- ABLIM1 (actin binding LIM protein 1)
- ADIRF (adipogenesis regulatory factor)
- ASS1 (argininosuccinate synthase 1)
- ATP1A2 (ATPase Na+/K+ transporting subunit alpha 2)
- BEX1 (brain expressed X-linked 1)
- BZW2 (basic leucine zipper and W2 domains 2)
- C14orf132 (chromosome 14 open reading frame 132)
- CADPS2 (calcium dependent secretion activator 2)
- CDK19 (cyclin dependent kinase 19)
- CDKN1A (cyclin dependent kinase inhibitor 1A)
- CDKN1B (cyclin dependent kinase inhibitor 1B)
- CFB (complement factor B)
- COL1A1 (collagen type I alpha 1 chain)
- COL21A1 (collagen type XXI alpha 1 chain)
- COL5A1 (collagen type V alpha 1 chain)
- CRABP2 (cellular retinoic acid binding protein 2)
- CYBA (cytochrome b-245 alpha chain)
- CYFIP2 (cytoplasmic FMR1 interacting protein 2)
- DAB2 (DAB adaptor protein 2)
- DDB2 (damage specific DNA binding protein 2)
- DHRS1 (dehydrogenase/reductase 1)
- DLG5 (discs large MAGUK scaffold protein 5)
- DNPH1 (2'-deoxynucleoside 5'-phosphate N-hydrolase 1)
- EEF1A2 (eukaryotic translation elongation factor 1 alpha 2)
- EFNA1 (ephrin A1)
- EGFL6 (EGF like domain multiple 6)
- ELOB (elongin B)
- ERAP1 (endoplasmic reticulum aminopeptidase 1)
- ERBB2 (erb-b2 receptor tyrosine kinase 2)
- FAS (Fas cell surface death receptor)
- FBLN1 (fibulin 1)
- FDXR (ferredoxin reductase)
- FXYD3 (FXYD domain containing ion transport regulator 3)
- GAS1 (growth arrest specific 1)
- GBP2 (guanylate binding protein 2)
- GOLGB1 (golgin B1)
- GPM6B (glycoprotein M6B)
- GRIA2 (glutamate ionotropic receptor AMPA type subunit 2)
- GSTA4 (glutathione S-transferase alpha 4)
- HCFC1R1 (host cell factor C1 regulator 1)
- HCP5 (HLA complex P5)
- ID2 (inhibitor of DNA binding 2)
- IDH1 (isocitrate dehydrogenase (NADP(+)) 1)
- IGSF1 (immunoglobulin superfamily member 1)
- IRF9 (interferon regulatory factor 9)
- LPCAT1 (lysophosphatidylcholine acyltransferase 1)
- MAF (MAF bZIP transcription factor)
- MAGED1 (MAGE family member D1)
- MAGED2 (MAGE family member D2)
- MAGI2 (membrane associated guanylate kinase, WW and PDZ domain containing 2)
- MAOA (monoamine oxidase A)
- MDK (midkine)
- MDM2 (MDM2 proto-oncogene)
- MEF2C (myocyte enhancer factor 2C)
- MEIS1 (Meis homeobox 1)
- MID1 (midline 1)
- MSRB2 (methionine sulfoxide reductase B2)
- MTSS1 (MTSS I-BAR domain containing 1)
- MTUS1 (microtubule associated scaffold protein 1)
- MVP (major vault protein)
- MXRA5 (matrix remodeling associated 5)
- MYO6 (myosin VI)
- NAV2 (neuron navigator 2)
- NCAM1 (neural cell adhesion molecule 1)
- NEBL (nebulette)
- NIPSNAP1 (nipsnap homolog 1)
- NME3 (NME/NM23 nucleoside diphosphate kinase 3)
- NRCAM (neuronal cell adhesion molecule)
- NRIP1 (nuclear receptor interacting protein 1)
- NUPR1 (nuclear protein 1, transcriptional regulator)
- OLFML2A (olfactomedin like 2A)
- ORAI3 (ORAI calcium release-activated calcium modulator 3)
- PAPSS2 (3'-phosphoadenosine 5'-phosphosulfate synthase 2)
- PBXIP1 (PBX homeobox interacting protein 1)
- PDCD6 (programmed cell death 6)
- PGGHG (protein-glucosylgalactosylhydroxylysine glucosidase)
- PHKB (phosphorylase kinase regulatory subunit beta)
- PLAAT4 (phospholipase A and acyltransferase 4)
- PLEKHA5 (pleckstrin homology domain containing A5)
- PLSCR3 (phospholipid scramblase 3)
- PPL (periplakin)
- PRAF2 (PRA1 domain family member 2)
- PRR7 (proline rich 7, synaptic)
- PTN (pleiotrophin)
- PYGL (glycogen phosphorylase L)
- RETREG1 (reticulophagy regulator 1)
- RHOV (ras homolog family member V)
- SCNN1A (sodium channel epithelial 1 subunit alpha)
- SELENBP1 (selenium binding protein 1)
- SEMA5A (semaphorin 5A)
- SEMA6A (semaphorin 6A)
- SFTPA2 (surfactant protein A2)
- SFTPB (surfactant protein B)
- SHC1 (SHC adaptor protein 1)
- SIL1 (SIL1 nucleotide exchange factor)
- SLC35E2B (solute carrier family 35 member E2B)
- SLC39A6 (solute carrier family 39 member 6)
- SLC67A1 (solute carrier family 67 member 1)
- SOX2 (SRY-box transcription factor 2)
- SPINK1 (serine peptidase inhibitor Kazal type 1)
- SSPN (sarcospan)
- SULT1A1 (sulfotransferase family 1A member 1)
- SVIL (supervillin)
- SYT11 (synaptotagmin 11)
- SYT17 (synaptotagmin 17)
- TAPBPL (TAP binding protein like)
- TMED10 (transmembrane p24 trafficking protein 10)
- TMEM45A (transmembrane protein 45A)
- TMT1A (thiol methyltransferase 1A)
- TNS1 (tensin 1)
- TPP1 (tripeptidyl peptidase 1)
- TRIM22 (tripartite motif containing 22)
- TST (thiosulfate sulfurtransferase)
- WFDC1 (WAP four-disulfide core domain 1)
- WFDC2 (WAP four-disulfide core domain 2)
- WIPI1 (WD repeat domain, phosphoinositide interacting 1)
- WNT5A (Wnt family member 5A)
- XYLT1 (xylosyltransferase 1)
- YPEL5 (yippee like 5)

Down-regulated or lower (100):
- PARP2 (poly(ADP-ribose) polymerase 2)
- SYNCRIP (synaptotagmin binding cytoplasmic RNA interacting protein)
- TCTN1 (tectonic family member 1)
- H2BC8 (H2B clustered histone 8)
- TMEM70 (transmembrane protein 70)
- USP1 (ubiquitin specific peptidase 1)
- POLE2 (DNA polymerase epsilon 2, accessory subunit)
- EFHD2 (EF-hand domain family member D2)
- PNP (purine nucleoside phosphorylase)
- DNAJB1 (DnaJ heat shock protein family (Hsp40) member B1)
- HSPH1 (heat shock protein family H (Hsp110) member 1)
- TCL1A (TCL1 family AKT coactivator A)
- GTPBP4 (GTP binding protein 4)
- CCND1 (cyclin D1)
- SERBP1 (SERPINE1 mRNA binding protein 1)
- MLF1 (myeloid leukemia factor 1)
- SNRPB (small nuclear ribonucleoprotein polypeptides B and B1)
- TM4SF1 (transmembrane 4 L six family member 1)
- RPS6KA1 (ribosomal protein S6 kinase A1)
- TFPI2 (tissue factor pathway inhibitor 2)
- CCNA2 (cyclin A2)
- CHORDC1 (cysteine and histidine rich domain containing 1)
- IARS2 (isoleucyl-tRNA synthetase 2, mitochondrial)
- ANXA1 (annexin A1)
- PLAUR (plasminogen activator, urokinase receptor)
- NR1H2 (nuclear receptor subfamily 1 group H member 2)
- H2AC8 (H2A clustered histone 8)
- SFPQ (splicing factor proline and glutamine rich)
- HSPA8 (heat shock protein family A (Hsp70) member 8)
- LYZ (lysozyme)
- SMURF2 (SMAD specific E3 ubiquitin protein ligase 2)
- ACTN1 (actinin alpha 1)
- IGFBP3 (insulin like growth factor binding protein 3)
- FABP5 (fatty acid binding protein 5)
- AXL (AXL receptor tyrosine kinase)
- CDC25A (cell division cycle 25A)
- C7 (complement C7)
- MOK (MOK protein kinase)
- HPRT1 (hypoxanthine phosphoribosyltransferase 1)
- GINS2 (GINS complex subunit 2)
- HSP90AA1 (heat shock protein 90 alpha family class A member 1)
- SCGB2A2 (secretoglobin family 2A member 2)
- EIF4E (eukaryotic translation initiation factor 4E)
- CD36 (CD36 molecule (CD36 blood group))
- BAZ1A (bromodomain adjacent to zinc finger domain 1A)
- TMEM204 (transmembrane protein 204)
- MMP9 (matrix metallopeptidase 9)
- IGHM (immunoglobulin heavy constant mu)
- ALDH1A3 (aldehyde dehydrogenase 1 family member A3)
- RCC1 (regulator of chromosome condensation 1)
- ELOC (elongin C)
- CENPU (centromere protein U)
- SCML1 (Scm polycomb group protein like 1)
- SLC16A3 (solute carrier family 16 member 3)
- BZW1 (basic leucine zipper and W2 domains 1)
- CXCL14 (C-X-C motif chemokine ligand 14)
- HMGB2 (high mobility group box 2)
- ABCE1 (ATP binding cassette subfamily E member 1)
- DTL (denticleless E3 ubiquitin protein ligase adapter)
- APLP2 (amyloid beta precursor like protein 2)
- FOSL1 (FOS like 1, AP-1 transcription factor subunit)
- CDC20 (cell division cycle 20)
- ELAVL1 (ELAV like RNA binding protein 1)
- TFAP2B (transcription factor AP-2 beta)
- TUBB4B (tubulin beta 4B class IVb)
- PAICS (phosphoribosylaminoimidazole carboxylase and phosphoribosylaminoimidazolesuccinocarboxamide synthase)
- TACC1 (transforming acidic coiled-coil containing protein 1)
- SERPINE2 (serpin family E member 2)
- CDCA4 (cell division cycle associated 4)
- AMIGO2 (adhesion molecule with Ig like domain 2)
- SRSF10 (serine and arginine rich splicing factor 10)
- UGCG (UDP-glucose ceramide glucosyltransferase)
- STK17A (serine/threonine kinase 17a)
- ENPP2 (ectonucleotide pyrophosphatase/phosphodiesterase 2)
- FEN1 (flap structure-specific endonuclease 1)
- NUP58 (nucleoporin 58)
- MTERF3 (mitochondrial transcription termination factor 3)
- SLC35F2 (solute carrier family 35 member F2)
- CCT2 (chaperonin containing TCP1 subunit 2)
- HOXC6 (homeobox C6)
- PFKP (phosphofructokinase, platelet)
- CLPX (caseinolytic mitochondrial matrix peptidase chaperone subunit X)
- IER3 (immediate early response 3)
- EZH2 (enhancer of zeste 2 polycomb repressive complex 2 subunit)
- SERPINB2 (serpin family B member 2)
- PLPBP (pyridoxal phosphate binding protein)
- EIF1AX (eukaryotic translation initiation factor 1A X-linked)
- ANXA3 (annexin A3)
- GEM (GTP binding protein overexpressed in skeletal muscle)
- TFRC (transferrin receptor)
- DKK1 (dickkopf Wnt signaling pathway inhibitor 1)
- UBA2 (ubiquitin like modifier activating enzyme 2)
- UNG (uracil DNA glycosylase)
- DEK (DEK proto-oncogene)
- KLK10 (kallikrein related peptidase 10)
- DDHD2 (DDHD domain containing 2)
- DKC1 (dyskerin pseudouridine synthase 1)
- MCUB (mitochondrial calcium uniporter dominant negative subunit beta)
- TGFBR2 (transforming growth factor beta receptor 2)
- KLK5 (kallikrein related peptidase 5)
